# CPC006 HT115 6H-BRD-K04853698-10.0

Organism: Homo sapiens
Source: Enrichr library LINCS L1000 Chem Pert
Set type: genes differentially expressed after treatment with a drug or compound
Resource: https://clue.io/

Up-regulated or higher (99):
- ADAMTS7 (ADAM metallopeptidase with thrombospondin type 1 motif 7)
- ADAMTS8 (ADAM metallopeptidase with thrombospondin type 1 motif 8)
- ADH5 (alcohol dehydrogenase 5 (class III), chi polypeptide)
- ALDH18A1 (aldehyde dehydrogenase 18 family member A1)
- AMDHD2 (amidohydrolase domain containing 2)
- APBA1 (amyloid beta precursor protein binding family A member 1)
- ARHGAP33 (Rho GTPase activating protein 33)
- ARHGAP35 (Rho GTPase activating protein 35)
- ARID5B (AT-rich interaction domain 5B)
- ASAP2 (ArfGAP with SH3 domain, ankyrin repeat and PH domain 2)
- ASMT (acetylserotonin O-methyltransferase)
- ATAD2 (ATPase family AAA domain containing 2)
- ATP1A1 (ATPase Na+/K+ transporting subunit alpha 1)
- ATP2A3 (ATPase sarcoplasmic/endoplasmic reticulum Ca2+ transporting 3)
- ATXN10 (ataxin 10)
- ATXN2L (ataxin 2 like)
- AURKA (aurora kinase A)
- B9D2 (B9 domain containing 2)
- C6orf47 (chromosome 6 open reading frame 47)
- CALU (calumenin)
- CARMIL1 (capping protein regulator and myosin 1 linker 1)
- CCKAR (cholecystokinin A receptor)
- CCND2 (cyclin D2)
- CCR9 (C-C motif chemokine receptor 9)
- CD4 (CD4 molecule)
- CD44 (CD44 molecule (IN blood group))
- CDKN2D (cyclin dependent kinase inhibitor 2D)
- CEP104 (centrosomal protein 104)
- CEP72 (centrosomal protein 72)
- CEP76 (centrosomal protein 76)
- CHD8 (chromodomain helicase DNA binding protein 8)
- CLDN7 (claudin 7)
- CLN8 (CLN8 transmembrane ER and ERGIC protein)
- COCH (cochlin)
- COPZ2 (coat protein complex I subunit zeta 2)
- CRBN (cereblon)
- DCAF11 (DDB1 and CUL4 associated factor 11)
- DCLK1 (doublecortin like kinase 1)
- DDAH1 (dimethylarginine dimethylaminohydrolase 1)
- DERA (deoxyribose-phosphate aldolase)
- DLGAP2 (DLG associated protein 2)
- DNAJC6 (DnaJ heat shock protein family (Hsp40) member C6)
- DYRK1B (dual specificity tyrosine phosphorylation regulated kinase 1B)
- EN1 (engrailed homeobox 1)
- FAIM (Fas apoptotic inhibitory molecule)
- FAM149B1 (family with sequence similarity 149 member B1)
- FDFT1 (farnesyl-diphosphate farnesyltransferase 1)
- FZD3 (frizzled class receptor 3)
- HBB (hemoglobin subunit beta)
- HNF4G (hepatocyte nuclear factor 4 gamma)
- HNRNPA3 (heterogeneous nuclear ribonucleoprotein A3)
- HOXA1 (homeobox A1)
- HUNK (hormonally up-regulated Neu-associated kinase)
- ID4 (inhibitor of DNA binding 4)
- IFT81 (intraflagellar transport 81)
- IL22RA1 (interleukin 22 receptor subunit alpha 1)
- INHBE (inhibin subunit beta E)
- ITGB5 (integrin subunit beta 5)
- ITGB6 (integrin subunit beta 6)
- JPT2 (Jupiter microtubule associated homolog 2)
- JUN (Jun proto-oncogene, AP-1 transcription factor subunit)
- KCNK5 (potassium two pore domain channel subfamily K member 5)
- KIRREL1 (kirre like nephrin family adhesion molecule 1)
- KLK13 (kallikrein related peptidase 13)
- LAP3 (leucine aminopeptidase 3)
- LILRB3 (leukocyte immunoglobulin like receptor B3)
- LMCD1 (LIM and cysteine rich domains 1)
- MFNG (MFNG O-fucosylpeptide 3-beta-N-acetylglucosaminyltransferase)
- NFIB (nuclear factor I B)
- NPM1 (nucleophosmin 1)
- NPY (neuropeptide Y)
- NRG1 (neuregulin 1)
- NRP1 (neuropilin 1)
- PHKB (phosphorylase kinase regulatory subunit beta)
- PIGF (phosphatidylinositol glycan anchor biosynthesis class F)
- PLCE1 (phospholipase C epsilon 1)
- POU3F2 (POU class 3 homeobox 2)
- PPFIBP2 (PPFIB scaffold protein 2)
- PPP2R5C (protein phosphatase 2 regulatory subunit B'gamma)
- PRSS23 (serine protease 23)
- PTGDR (prostaglandin D2 receptor)
- PTPN22 (protein tyrosine phosphatase non-receptor type 22)
- RAB3GAP2 (RAB3 GTPase activating non-catalytic protein subunit 2)
- RAD50 (RAD50 double strand break repair protein)
- RAD51C (RAD51 paralog C)
- RADX (RPA1 related single stranded DNA binding protein, X-linked)
- RAP1GAP (RAP1 GTPase activating protein)
- ST8SIA3 (ST8 alpha-N-acetyl-neuraminide alpha-2,8-sialyltransferase 3)
- TAF1A (TATA-box binding protein associated factor, RNA polymerase I subunit A)
- TBC1D1 (TBC1 domain family member 1)
- TBX10 (T-box transcription factor 10)
- TCF12 (transcription factor 12)
- TCP10L3 (t-complex 10 like 3 (pseudogene))
- TFEB (transcription factor EB)
- TM4SF1 (transmembrane 4 L six family member 1)
- UBQLN2 (ubiquilin 2)
- UTP14A (UTP14A small subunit processome component)
- XBP1 (X-box binding protein 1)
- ZNF132 (zinc finger protein 132)

Down-regulated or lower (49):
CRYZ, DAXX, BZW1, MAP2K7, LSR, SLC25A13, C19orf53, PIN1, HLTF, BAHD1, GNPDA1, CCR3, RFC2, DHRS2, STAT5B, C2CD2, CLEC1B, CTNND1, SPINK2, ARL3, CDC25A, GABBR1, EML3, FST, IGF2R,
CD320, DPF2, ZSCAN12, AXIN1, CPNE3, APOF, CETN3, C2, CLASP2, SIKE1, SATB1, PLXNA1, DCAF7, REEP4, CRIM1, FUBP1, USP22, ADSS2, RPL18, EPHB1, CMPK1, ESS2, FKBP1A, PKLR
